# CPC001 PC3 6H-rs 504393-10.0

Organism: Homo sapiens
Source: Enrichr library LINCS L1000 Chem Pert
Set type: genes differentially expressed after treatment with a drug or compound
Resource: https://clue.io/

Up-regulated or higher (58):
- RREB1 (ras responsive element binding protein 1)
- WNT7A (Wnt family member 7A)
- ZNF10 (zinc finger protein 10)
- CLEC1B (C-type lectin domain family 1 member B)
- KLHDC8A (kelch domain containing 8A)
- PLEKHH3 (pleckstrin homology, MyTH4 and FERM domain containing H3)
- ALDH9A1 (aldehyde dehydrogenase 9 family member A1)
- ALDOA (aldolase, fructose-bisphosphate A)
- PGM5 (phosphoglucomutase 5)
- LILRB3 (leukocyte immunoglobulin like receptor B3)
- AMPH (amphiphysin)
- TNFRSF9 (TNF receptor superfamily member 9)
- ALOX5AP (arachidonate 5-lipoxygenase activating protein)
- NCR3 (natural cytotoxicity triggering receptor 3)
- BTF3P11 (basic transcription factor 3 pseudogene 11)
- CRY2 (cryptochrome circadian regulator 2)
- AKR1A1 (aldo-keto reductase family 1 member A1)
- INTS9 (integrator complex subunit 9)
- AOX1 (aldehyde oxidase 1)
- HIC2 (HIC ZBTB transcriptional repressor 2)
- HMOX1 (heme oxygenase 1)
- HUS1 (HUS1 checkpoint clamp component)
- NOTCH1 (notch receptor 1)
- LHCGR (luteinizing hormone/choriogonadotropin receptor)
- NPY (neuropeptide Y)
- DNAH3 (dynein axonemal heavy chain 3)
- PTPRC (protein tyrosine phosphatase receptor type C)
- ITCH (itchy E3 ubiquitin protein ligase)
- RETREG2 (reticulophagy regulator family member 2)
- CALHM2 (calcium homeostasis modulator family member 2)
- MTMR7 (myotubularin related protein 7)
- NRSN2 (neurensin 2)
- H2BC8 (H2B clustered histone 8)
- AP1S1 (adaptor related protein complex 1 subunit sigma 1)
- NPEPL1 (aminopeptidase like 1)
- AKAP13 (A-kinase anchoring protein 13)
- CYLD (CYLD lysine 63 deubiquitinase)
- FOXM1 (forkhead box M1)
- BNIP3 (BCL2 interacting protein 3)
- ACAA2 (acetyl-CoA acyltransferase 2)
- RPL18 (ribosomal protein L18)
- FBXO9 (F-box protein 9)
- NRTN (neurturin)
- WASHC3 (WASH complex subunit 3)
- KAT8 (lysine acetyltransferase 8)
- NPHP4 (nephrocystin 4)
- PKLR (pyruvate kinase L/R)
- POLR2I (RNA polymerase II subunit I)
- NCR1 (natural cytotoxicity triggering receptor 1)
- JMJD7 (jumonji domain containing 7)
- CEBPD (CCAAT enhancer binding protein delta)
- COPZ1 (coat protein complex I subunit zeta 1)
- REEP4 (receptor accessory protein 4)
- MSX1 (msh homeobox 1)
- MARS1 (methionyl-tRNA synthetase 1)
- PPP1R14B (protein phosphatase 1 regulatory inhibitor subunit 14B)
- TM4SF1 (transmembrane 4 L six family member 1)
- RPA1 (replication protein A1)

Down-regulated or lower (32):
- CDADC1 (cytidine and dCMP deaminase domain containing 1)
- FPR3 (formyl peptide receptor 3)
- RSRP1 (arginine and serine rich protein 1)
- CACNA1I (calcium voltage-gated channel subunit alpha1 I)
- PUM2 (pumilio RNA binding family member 2)
- ATXN7L1 (ataxin 7 like 1)
- ADSL (adenylosuccinate lyase)
- CLCNKB (chloride voltage-gated channel Kb)
- DOCK6 (dedicator of cytokinesis 6)
- CLDN7 (claudin 7)
- BAZ2A (bromodomain adjacent to zinc finger domain 2A)
- PRB1 (proline rich protein BstNI subfamily 1)
- BCR (BCR activator of RhoGEF and GTPase)
- AHNAK (AHNAK nucleoprotein)
- IFNA2 (interferon alpha 2)
- DNAH17 (dynein axonemal heavy chain 17)
- CLEC7A (C-type lectin domain containing 7A)
- EVL (Enah/Vasp-like)
- ATF7IP (activating transcription factor 7 interacting protein)
- HEG1 (heart development protein with EGF like domains 1)
- CIB2 (calcium and integrin binding family member 2)
- ASGR2 (asialoglycoprotein receptor 2)
- H4C3 (H4 clustered histone 3)
- OXA1L (OXA1L mitochondrial inner membrane insertase)
- AZI2 (5-azacytidine induced 2)
- SMARCD2 (SWI/SNF related BAF chromatin remodeling complex subunit D2)
- CALM1 (calmodulin 1)
- BBIP1 (BBSome interacting protein 1)
- AQP1 (aquaporin 1 (Colton blood group))
- GPATCH8 (G-patch domain containing 8)
- ECD (ecdysoneless cell cycle regulator)
- CYP1A1 (cytochrome P450 family 1 subfamily A member 1)
